GSE158431 2 V 6 PIOGLITAZONE MOUSE
Mus musculus, Enrichr library RummaGEO DrugPerturbations 2025

Study: GSE158431
Set type: genes differentially expressed after treatment with a drug or compound
Resource: https://rummageo.com/

Up-regulated or higher (1099):
Pabpc4l, Amer1, Cchcr1, Mmp14, Abhd8, Azin2, Renbp, Ech1, Cux2, Anapc2, Lingo4, Slc22a17, Psap, Serf2, Rec8, Coxfa4l2, Sort1, Ebf2, Stx17, Wwox, Bsdc1, Lingo1, Scml2, Fam3a, Urgcp,
Lrrc75b, Lhpp, Shisa7, Golim4, Ankrd23, Lrp6, Neurl2, Lman2l, Vps39, Npc2, Anapc5, P3h1, Pde3a, Itgb3bp, Lzts1, Odf2l, Rnasel, Anapc13, Acyp1, Cdkn2c, Rhobtb1, Rab36, Zc3h6, Ccpg1, Stn1,
Fancg, Ldlrad4, Dguok, Nipsnap1, Fam227a, Slc31a2, Fyco1, Otor, Tmem38a, Armh1, Slc2a12, Klhl13, Ggact, H1f2, Nek8, Iqcc, Tab2, Mxd4, Lime1, Maml2, Jam3, Tmem106b, Arsi, Zfp512, Itih5,
Rnf135, APOBEC3H, Mxra8, Mst1r, Tyro3, Cc2d2a, Nnt, Asah2, Cracr2b, H1f0, Mfsd1, Ehbp1, Aldh2, Msrb1, Cbln3, Anxa6, Sec16b, Selenom, Sppl2a, Cercam, Ptgr2, Tmem139, Negr1, Dnase2a, Ccdc171,
Shld1, Prdx4, Bnip1, Dexi, Hemk1, Sirt4, Slc35b2, Hnrnpl, Gas1, P2rx6, Lrrn2, Gstk1, Scly, Tmem176b, Ascc1, Kif16b, H2az2, Nme5, Slc9d1, Armh4, Ldah, Mbd5, Sox5, Spon2, Brdt,
Ldb2, Dcdc2b, Gamt, Gatd1, Kbtbd13, Ulk2, Zpld1, Echdc2, Ddb2, Nqo2, Gabarap, Rad50, Ints6l, Katnip, Cds2, Snta1, Dnpep, Tbc1d23, Fgfr2, Nubpl, Mcee, Foxd1, Abhd12, Paip2, Capn6,
Tm7sf3, Ccdc39, Marchf2, Fam131a, Large2, Htr1b, Mturn, Gpat2, Neil1, Angptl1, Ranbp3l, Sned1, Ephb6, Aptx, Nod1, Bcas3, Nudt14, Fads1, Plekhf1, Cyb5d2, Cd99l2, Gmppa, Tmem242, Cfap70, Fkbp10,
Stat5b, Ago4, Man2b1, Csrp1, Abat, Spmip4, Pygb, Cstpp1, Zfand1, Kidins220, Adnp2, Lrrc4c, Tceanc, Phka2, Ccdc17, Uros, Oplah, Aoc3, Sord, Plgrkt, Ppip5k1, Sorcs3, Triqk, F8, Parp16,
Sesn3, Tnfsf12, Leprot, Wdr97, Mtmr14, Gnai2, Pfdn5, Slc16a7, Lacc1, Naprt, Ephx1, Sgcb, Aox1, Zfand4, Mfap4, Ppm1k, Bbs2, Ramp2, Tmem98, Rab40b, Nr3c2, Wdr35, Ssc4d, Cmtm5, Ddt,
Tmem177, Mrpl14, Dennd5a, Tmem151b, Lysmd4, Adss1, Gpr162, Agt, Mettl4, Cdk19, Rnf167, Sirpa, Tppp3, Naalad2, Dpyd, Tmub2, Znhit1, Uvssa, Dzip1, Ubxn6, Brca2, Tjp1, Hltf, Hoga1, Dglucy,
Zranb3, Arsa, Cpt2, Ctsf, Sema6c, Enpp5, Pld2, Tafa1, Katnal2, Pcdhb15, Tasor, Fbxl20, IFI27L2, Psme1, Fam234a, Loxl3, Acsf2, Tle2, Snx21, Mccc1, Lrrc36, Maged1, Msh3, Plxdc2, Ikbke,
Actn3, Nudt13, Rab3il1, Zfp14, Dtx3, Calcoco1, Copz2, Pcdh18, Gpx7, Capn1, P3h3, Mlxipl, Zkscan4, Adamtsl1, Mdga2, Klhl32, Trps1, Tmem218, Tmem80, Fads2, Gstz1, Zfp354c, Calm3, Tmem106c, Mccc2,
Rorc, Qprt, Grn, Tle6, Porcn, Ccdc85a, Efcab12, Gmpr, Fam161a, Ifi30, Marcksl1, Prob1, Efhc1, Acadm, Prxl2c, Ccdc148, Klhl24, Pdcd4, Fam81a, Plin5, Crip2, Colec12, Hlf, Cfap57, Acads,
Pdzrn4, Echdc3, Maob, Cirbp, Alg6, Gper1, Hadh, L3hypdh, Hdac8, Slc44a4, Add1, Flrt3, Dbp, Ccdc13, Aldh7a1, Cep57l1, Pxmp4, Six5, Ninj2, Cox7a2l, Slc44a2, Ddx6, Hbp1, U2af1l4, Upp2,
Bmper, Trp53i13, Enah, Abi3bp, Smarcd2, Cpap, Chid1, Urod, Olfml2b, Sertad4, Rab29, Mbtd1, Ip6k1, Pcmtd2, Ndnf, Plaat3, Tmem53, Rcn3, Pofut1, Bsg, Alpk1, Marf1, Pcca, Mpped2, Nwd1,
Gprasp2, St6galnac6, Pigv, Tcaf1, Atraid, Slc38a3, Pts, Acot13, Gask1a, Ca9, Asl, Mpnd, Ube2h, Tapbpl, Adamts9, Plac9, Ralgps2, Primpol, Fuca1, Tapbp, Daam2, Pgghg, Plod1, Efr3b, Fkbp14,
Fgf14, Hvcn1, Phactr2, Slc48a1, Serpine2, Mybpc2, Trappc2l, Galm, Zfp704, Dnah8, Ucp2, Cd81, Haus4, Trpt1, Plekhg1, Ddah2, Inpp5k, Catsperg2, Kcnrg, Fcgrt, Aifm2, Il18, Sdhc, Glt8d2, Ctps2,
Ndp, Tmem176a, Nr1h2, Scaper, Cope, Pou3f3, Slc30a10, Klc4, Aldh3b1, Atl1, Sgce, Rsu1, Snx29, Lpcat2, St6galnac3, Plppr2, Bphl, Mzf1, Higd1b, Pold4, LOC728392, Poglut3, Arhgap12, Il17rb, Emilin1,
Cfap300, Orai3, Tfpi, Cxxc4, Tmem260, Pipox, Nqo1, D2hgdh, Ubxn7, Entrep2, B3gnt8, Cfap20dc, Mapk3, Dsn1, Pias1, Rxfp3, Cdh8, Ccdc28b, Ccng2, Dap, Nrbp2, Eya2, Slc16a2, Stmn1, Decr1,
Efs, Igbp1, Gprc5c, Prkn, Tmem200c, Abca7, Kctd12, Paqr6, Gstt1, Wipi1, Mybpc1, Acad11, Idh1, Cerk, Rbl2, Heph, Sft2d2, Mtcp1, Reps2, Carhsp1, Haus5, Loxl1, Zscan21, As3mt, Vps41,
Hacl1, Pnma8b, Cmtm7, Lrrc56, Eps15, Slc35a2, Ptpn6, Fkbp1b, Maged2, Postn, Jam2, Tmem252, Slc49a3, Per3, Decr2, Stag3, Acox3, ZNF174, Acad10, Btd, Mettl21a, Atg10, Aldh6a1, Npr2, Kiz,
Tmed3, Uba7, Sdhaf4, Cemip, Ccdc89, Dcaf8, Tmtc1, Atg7, Ufl1, Trmt2b, Abcg2, Wrn, Lgals4, Septin10, Trappc6a, Galns, Dync2li1, G0s2, Lmntd1, Lix1, Mamstr, Cmc4, Myh6, Exoc4, Spata24,
Cd302, Ifngr1, Dpp7, Smim14, Pnpla7, Susd5, Tceal3, Macrod1, Ift46, Zmynd10, Nudt17, Fxyd1, Mgmt, Fam149b, Dhdds, Kat2b, Tmem204, Dennd2b, Obscn, Rftn2, Bltp1, Tmem119, Scara3, Vstm4, Nfia,
Dock7, Snrnp70, Zbtb47, Myf6, Fam13a, Tmem256, Ift140, Ino80b, Alkbh3, Ecm2, Tmem9, Cntln, Hmg20a, Tcp11l2, Tgfbr3l, Lrrc70, Castor1, Gng7, Ypel1, Tmem220, Rasl12, Rbpjl, Ezh1, Nde1, Pcolce,
Angptl8, Itm2c, Lrrcc1, Zfand6, Mpst, Kdelr1, Pdgfc, Sytl4, Tmtc4, Oaz2, ISOC2, Amdhd2, Nbr1, Ing4, Tomm34, Nfs1, Dnaaf4, Cul9, Itga2b, Pfkm, Txnip, Tmem175, Myzap, Ctso, Trhde,
Ptpn13, Foxp2, Tbx18, Gbgt1, Fancd2, Ggcx, Thap3, Draxin, Vps35l, Smim20, Metap1d, Gpx8, Mttp, Vgll4, Shc1, Mylk, Clasp2, Scn2b, Scarb2, Scamp5, Serping1, Bbs9, Tnrc6b, Pink1, Rsrp1,
Aasdh, Abca9, Dlec1, Aga, Ethe1, Sulf2, Ntaq1, Psmb9, Mfge8, Tcf19, Snapin, ZNF782, Plcxd3, Apcdd1, Nckap1, Pcdhgb1, Tpmt, Trafd1, Tbc1d22a, Ccdc28a, Use1, Tmem44, Pccb, F13a1, Gabrd,
Exo5, Ldhb, Smyd3, Col9a3, Fchsd2, Pik3ip1, Ndufa7, Tef, Shd, KIAA0586, Pxylp1, Blvrb, Cyb561a3, Nagk, Pstpip1, Bace2, Ccdc159, Hexb, Etfb, Poll, Lix1l, Dars2, H1f4, Cfap410, Map3k12,
Il11ra1, Cryl1, Rgl2, Tpp1, Gucy1a1, Sspn, Noxo1, Xpc, Sox8, Unc93b1, Idua, Churc1, Olfml1, Abhd4, Enox2, Gpr137c, Ctc1, Gjb2, Smarca2, Acaa2, Grin2a, Pou3f4, Phkb, Fli1, Fat4,
Ndrg2, Ap2s1, Gulp1, Pgpep1, Fes, Wwp2, Ntn3, Spart, Tap2, Mims2, Rfx5, Pdk1, Kifc2, Kptn, Pbxip1, Nsg2, Rnf144a, Adgrb3, Spata6, Tmem50a, Spice1, Myf5, Brd9, Fundc2, Ctsa,
Aldh9a1, Arsg, Trappc12, Wdr81, Shisa2, Crispld1, Ophn1, Mutyh, Rnf112, Clybl, Atf7ip, Gba1, Pik3r4, Ppfia2, Ucn, Ehhadh, Mageh1, Mlec, Crat, Adam22, Ccdc163, Evi5l, Cdk5rap3, Cyth1, Coq8a,
Gpc2, Zmynd8, Lgals3bp, Ca11, Cfp, Armcx1, Lrrn1, Wdpcp, Rdm1, Uckl1, Slc1a2, Wscd1, Arid2, Ypel4, Nrep, Fkbp8, Gusb, Rcan3, KIAA1755, Pyroxd2, Casp2, Hecw2, Ctsz, Ctsd, Plin3,
Crip1, Tsga10, Slc38a10, Glrb, Dnah1, Ttc12, S100b, Coasy, Nt5c2, Cfap97, Washc3, Fbxo36, Adcyap1r1, Mindy2, Bckdha, Cry2, Arsk, Gabra1, Hsd17b4, Tmem14a, Sgcd, Lingo2, Glmp, Man2c1, Ctsb,
Ppt1, Pgap2, Slc67a1, Ergic3, Tnfaip8, Tmem258, Nsun6, Adamts10, Antxr2, Acy3, Bscl2, Phf19, B3gnt9, Mad2l2, C1qtnf6, Ncapd2, Dis3l, Pik3r3, Tcea3, Tcirg1, Ankrd35, Arl2, Erlin2, Rbms3, Islr,
E2f1, Creld1, Rin2, Asap3, Trim7, Adcy5, Atp5mc2, Dmc1, Il17rc, Ksr1, Rab13, ZNF221, Fuz, Rab30, Zhx1, Zfyve1, Cfap141, Hykk, Cdhr4, Pik3c3, Fam20a, Adamts12, Laptm4a, Hmgcs2, Siae,
Pamr1, Srpx, Tmco6, Sugct, pc, Zfp260, Ak8, Cfap68, Atosa, Tnfsf13, Fap, Ssbp2, Fam114a1, Tmem35b, Ephx2, Dnajc4, Zcchc4, Cryz, Unc13b, Cdkl5, H2ac25, Slc38a9, Lrrc17, Pde1c, Ttc21b,
Sash1, Bdh1, Gpr153, Gxylt2, Ly6e, Naglu, Lrfn2, Susd4, Ramp1, Slc8a3, Tspan17, Gpr155, Slc17a5, Atg14, Hid1, Dnajc18, Cldn10, Zfr2, Vkorc1, Rras, Paqr7, Dock6, ZNF648, Cfap96, Nxpe4,
Foxc1, Pttg1, Zmym6, Emc10, Nemp2, Mip, Paqr8, Pnisr, Cep112, Hps1, Tns3, Nicn1, Tonsl, Gatd3a, Iftap, Tatdn3, Catsperd, Klhl36, Zmym3, Wdr86, Vwa8, Abtb1, Nlgn1, Tmem63a, Thnsl2,
Mterf2, Crebrf, Khk, Ankrd46, Rps6ka5, Abcc6, Hexa, Grid1, Rgcc, Son, Bmf, Ccdc15, Nfib, Klf11, Akr1e1, Cmya5, Rnf122, Cct6b, Ppp1r9a, Slc16a8, Igfbp2, Tprkb, Kiss1r, Ttc23, Pcdhb14,
Peli3, Stk33, Cfap100, Ppib, Aldoc, Scpep1, Zfyve27, Ttc38, Ppm1m, Tent5c, Lynx1, Scara5, Plscr4, Dcaf6, Wnt5a, Ptgfr, Cr2, Sncaip, Stard8, Trim17, Polr3gl, Pygl, Acat1, Aff3, Glt8d1,
Czib, Myl6b, C1ql1, Plekhm3, Pigc, Nr1d2, Spop, Glb1, Igf2bp1, Apaf1, Cbln4, Eogt, Vsir, SERHL2, Lef1, Nr5a1, Tbc1d21, Cntn3, Tle5, Nudt6, Tor4a, Oard1, Trim68, Calcrl, Rsf1,
Pgm5, Galt, Mbd4, Gjc2, Cd1d1, Arl4a, Kansl1l, Rad54b, Adcy9, Csad, Kctd14, Crocc2, Ttll6, Nudt7, Fzd9, Mms22l, Cnnm2, Zkscan5, Col27a1, Acot11, Gjb6, Arhgef6, Wdr19, Gsdmd, Sptbn1,
Fam120c, Rspo2, Kdelr3, Dnhd1, Id3, Sesn1, Lurap1, Igsf10, Ogt, Accs, Pgbd5, Cntn6, Phyhd1, Bbs10, Mettl27, Naga, Dync2h1, Garin5a, Ivd, Ganc, Mterf4, Cnpy4, Scml4, Sox4, Crot,
Add3, Tbc1d17, Oga, Prnp, Arhgef25, Matn4, Rbbp8nl, Rag1, Clmp, Tmem37, Txndc12, Nkain4, Megf9, Aldh3a1, Pomk, Foxo4, Nadsyn1, Galnt17, Cpt1c, Podxl2, Tmem8b, Tfdp2, Enpp3, Inka2

Down-regulated or lower (875):
6430548M08Rik, Aars1, Aatf, Abcb6, Abce1, Abcf2, Acot9, Acsl6, Actn4, Actr2, Acvr1, Adarb1, Adgrg1, Ado, Adpgk, Adra1b, Aebp2, Aen, Afg2a, Aimp2, Ak2, Akap1, Aldh18a1, Aldh1a3, Aldh1l2,
Amfr, Ammecr1, Ank, Ank1, Ank2, Ankib1, Ankrd28, Ano6, Anp32b, Anp32e, Anxa2, Anxa7, Apela, Apex1, Por, Arhgap40, Arl14ep, Arsj, Ascc3, Asns, Atf1, Atf3, Atf4, Atf5, Atic,
Atp2a2, Atp2b1, Atxn2l, Awat1, B3galt6, B3gnt5, B4galt5, Baalc, Baz1a, Bcat1, Begain, Bend6, Bltp3a, Bltp3b, Bmal1, Bop1, Bpnt1, Btaf1, Btg4, Bysl, C1qbp, Cacna1i, Cacybp, Cad, Calb2,
Camk1d, Cars1, Cav1, Cavin1, Ccdc112, Ccdc137, Ccdc38, Ccdc47, Ccdc70, Ccdc86, Cckbr, Ccl20, Cct2, Cct3, Cct5, Cct6a, Cct7, Cct8, Cd44, Cd63, Cdc27, Cdcp1, Cdh9, Cdk18, Cdv3,
Cebpb, Cebpd, Cebpg, Cebpz, Cend1, Cep126, Cep83, Cers6, Cfap161, Cfl2, Cgref1, Chac1, Chchd4, Cish, Clcf1, Cldnd1, Clint1, Clpp, Cltb, Cluh, Cmss1, Cnbp, Cnih1, Cnih4, Cntnap2,
CNTNAP5, Coq10b, Cox5a, Cpm, Cpne8, Cpne9, Crisp1, Crlf1, Cry1, Cryab, Cth, Ctnna1, Ctnnal1, Ctps1, Ctu2, Cxcl14, Cyb5r1, Cyb5r2, Cyp51, Dcbld2, Dctpp1, Ddhd1, Ddit3, Ddx10, Ddx18,
Ddx21, Ddx27, Ddx39a, Ddx49, Ddx56, Deptor, Des, Desi1, Dgcr8, Dgkd, Dgkk, Dhx15, Dhx33, Dhx37, Dhx9, Dip2c, Dis3, Dkc1, Dmtf1, Dmxl2, Dnah17, Dnajb9, Dnajc2, Dnajc21, Dnm1l,
Dnttip2, Dock3, Dph1, Dph5, Dpy19l3, Drd5, Dsc2, Dsg3, Dus4l, Dusp4, Dusp5, Dusp9, E2f6, Eaf1, Ebna1bp2, Eea1, Eef1e1, Eif1ad, Eif2b3, Eif2s1, Eif2s2, Eif3a, Eif3b, Eif3j1, Eif4a1,
Eif4e, Eif4ebp1, Eif4g1, Eif4g2, Eif5, Eif5a, Eif5b, Elac2, Elapor2, Elavl1, Elfn1, Elovl7, Emp1, Epha2, Epha6, Ephb1, Eprs1, Eps8, Ercc8, Ereg, Erich6, Erlin1, Ermp1, Ern1, Errfi1,
Esf1, Esrrg, Etf1, Etv5, Exosc1, Exosc2, Ezr, Fam13b, Fam167a, Fam185a, Farsb, Fbl, Fcna, Fem1b, Fgd3, Fgf21, Fkbp1a, Fkbp5, Flnc, Flt3, Fndc4, Fnip2, Fosl1, Foxn2, Fsaf1,
Ftsj3, Fut1, Fxyd4, Fzr1, G3bp1, Gadd45b, Galnt16, Gar1, Gars1, Gart, Gatad2a, Gclc, Gcsh, Gdnf, Gemin5, Gfer, Gfpt2, Gfra1, Gjb1, Gjb3, Gldc, Gldn, Glipr2, Glis3, Cycs,
Gmnn, Gng12, Gnl3, Gnptab, Got1, Gpat3, Gpatch4, Gprc5a, Gps1, Gpt2, Gria2, Grwd1, Gspt1, Gss, Gsto1, Gtf2f1, Gtpbp4, Gsr, Hapln1, Hars1, Hax1, Hbegf, Hdgf, Heatr1, Heatr3,
Hecw1, Hemgn, Herpud1, Hgh1, Hivep2, Hmga1, Hmga2, Hmgcr, Hnrnpab, Hnrnpf, Hnrnpu, Hoxb7, Hras, Hsd17b12, Hsp90aa1, Hspa13, Hspa9, Hspbap1, Hspd1, Hspe1, Hsph1, Iars1, Idh3a, Ifrd1, Ifrd2,
Igf2bp2, Igfbp3, Il11, Il13ra1, Il1r1, Il1rn, Il4ra, Il6ra, Imp4, Impdh2, Ino80e, Rif1, Ipo4, Ipo5, Ipo7, Itga3, Itga7, Itgav, Itgb1, Jade1, Jazf1, Jpt2, Kansl2, Kbtbd8, Kcmf1,
Kcnc1, Kcnf1, Kcng1, Kics2, Kitl, Klb, Klf10, Klf6, Klhdc8a, Klhl35, Kmt5a, Kpna1, Kpna4, Kpnb1, Kras, Kri1, Krt12, Krt13, Krt18, Krt7, Krt8, Lancl3, Larp1, Larp4, Las1l,
Lelp1, Leo1, Lgr6, Lhfpl1, Lif, Lin7a, Tgs1, Lins1, Llph, Lmbrd2, Lmna, Loricrin, Loxl4, Lpgat1, Lratd2, Lrrn4, Lrcol1, Lrpprc, Lrrc59, Lrrc8c, Lrrfip1, Lsg1, Lsm12, Ltbp1, Ltv1,
Lyar, Lyzl1, Maff, Mafk, Magohb, Mak16, Map2, Mars1, Mars2, Mast2, Mat2a, Mboat1, Lpcat4, Mcfd2, Mcl1, Mcoln2, Mcrip2, Mcu, Mdn1, Me2, Medag, Megf10, Mei4, Mettl1, Mettl16,
METTL2A, Mia2, Mical2, Mgat2, Morc4, Mphosph10, Mras, Mrpl19, Mrps18b, Mrps2, Mrto4, Msmo1, Mag, Mtap, Mtbp, Mthfd1, Mthfd1l, Mthfd2, Muc19, Muc6, Mybbp1a, Myo1e, Myo1d, Naa15, Naa25,
Naa50, Nab1, Naf1, Nars1, Nat10, Nav2, Ncbp1, Nccrp1, Ncs1, Ndc1, Ndufaf4, Nek6, Neto2, Nexmif, Nfatc2, Nfil3, Nfx1, Nfxl1, Ngef, Ngf, Nhlrc1, Nhp2, Nifk, Nip7, Nkain1,
Nkg7, Nkrf, Nmd3, Nob1, Noc2l, Noc3l, Nol10, Nol12, Myc, Nol6, Nol8, Nol9, Nolc1, Nop14, Nop16, Nop2, Nop56, Nop58, Npm1, Npm3, Nptx1, Nptx2, Nr2c2ap, Nr4a2, Tec,
Nrg1, Nsg1, Nsun2, Nucks1, Nucleolin, Nup153, Nup188, Nup210l, Nup54, Nup62, Nup98, Nus1, Nwd2, Nxf1, Nxph3, Oaf, Odc1, Ogfod1, Ola1, Or9q2, Orc2, Otc, Otub2, Otud4, Otud6b,
Oxr1, P2ry2, Pa2g4, Pacsin2, Pals2, Pank3, Pcdh7, Pcgf5, Pck2, Pdcd11, Pde10a, Pdhx, Pdp1, Pdzd8, Peg10, Penk, Perp, Pes1, Pgam5, Pgm1, Pgs1, Phf10, Piezo1, Pigw, Pik3cb,
Pinx1, Pitrm1, Pknox1, Plagl1, Plaur, Plcxd2, Plek2, Plet1, Pmch, Pno1, Polr1a, Polr1b, Polr1e, Polr1f, Polr1g, Polr3e, Ppa1, Ppan, Ppat, Ppl, Ppm1g, Ppp1r14c, Ppp1r15a, Ppp1r15b, Ppp3r1,
Pprc1, Pptc7, Prdm13, Prdm15, Prep, Prkar2a, Prkci, Prm1, Prmt1, Prmt3, Prmt7, Prpf40a, Prps1, Prrg4, Prss22, Prss56, Psat1, Psd3, Psmd11, Psmd7, Psme3, Psph, Ptchd1, Ptges, Ptges3,
Ptgs2, Ptpn2, Ptpn9, Ptrh1, Pum3, Pus1, Pus7, Pvalb, Pwp2, Qtrt2, Rab39b, Rab3ip, Rabggtb, Rae1, Rai14, Ranbp1, Rangap1, Rars1, Rassf1, Rbm27, Rbm28, Rbm3, Rbms1, Rcc1, Rcl1,
Rdh13, Rerg, Resf1, Rexo2, Rfpl4b, Rgs17, Ric8a, Rims4, Rin1, Riok2, Riox2, Rmp64, Rnf11, Rnf4, Robo3, Rock2, Rpf2, Rpl12, Rpp40, Rrn3, Rrp12, Rrp15, Rrp1b, Rrp8, Rrp9,
Rrs1, Rsl1d1, Rtn4, Rufy4, Rwdd4a, Rxylt1, Rybp, S100a10, S100a14, Cabp1, Sack1e, Samd5, Samd8, Sars1, Sbno2, Scn1a, Sdad1, Sec14l5, Seh1l, Selenoi, Sema3e, Senp5, Serbp1, Serpine1, Sesn2,
Set, Aig1, Sfxn1, Sgf29, Sgpp2, Sh2d5, Shmt2, Shox2, Shq1, Shtn1, Siah2, Simc1, Sinhcaf, Sipa1l3, Slc17a7, Slc19a1, Slc1a4, Slc1a5, Slc20a2, Slc23a2, Slc24a2, Slc25a30, Slc25a37, Slc25a5, Slc26a9,
Slc2a7, Slc35f6, Slc35g1, Slc38a1, Slc38a2, Slc39a10, Slc39a6, Slc3a2, Slc45a3, Slc4a7, Slc6a17, Slc6a9, Slc7a11, Slc7a3, Slc7a1, Slc7a5, Slc7a6, Slc9a3, Slco2a1, Sln, Smg7, Smim13, Smurf1, Smyd2, Smyd5, Snapc4,
Snrpd1, Snrpd3, Specc1, Spsb1, Sqle, Srfbp1, Srm, Srp72, Srsf10, Srsf2, Srxn1, Ss18l2, Stc1, Steap1, Stip1, Stk40, Strap, Supv3l1, Surf6, Sv2c, Syncrip, Syt2, Syt6, Tac1, Tacstd2,
Taf15, Taf4b, Tagln3, Tarbp1, Tars1, Tbc1d1, Tbcc, Tbrg4, Tcerg1, Tchhl1, Tcof1, Tdrd1, Tdrd5, Tead1, Tfdp1, Tfpi2, Tgfbi, Thap12, Thg1l, Thop1, Thumpd3, Tigar, Timm10, Timm8a1, Timm9,
Timp1, Timp3, Tinagl1, Tlk2, Tm4sf1, Tma16, Tmbim1, Tmed5, Tmem100, Tmem179, Tmem43, Tnc, Tnfaip6, Tnfrsf12a, Tnfrsf21, Tnfsf18, Tomm40, Tomm70a, Tpm1, Trabd2b, Trib1, Trib3, Trim35, Trim44, Trim66,
Trim9, Trmt61a, Tspan14, Tsr1, Tsr2, Ttc13, Ttc9, Ttll4, Ttll7, Tub, Tuba1c, Tubb3, Tubb6, Twist2, Txnrd1, Ube2f, Ubl4a, Ubqln4, Uchl3, Uck2, Ugcg, Uggt2, Ugt8a, Urb1, Urb2,
Usp14, Usp36, Usp39, Usp4, Usp48, Usp6nl, Uspl1, Utp11, Utp14a, Utp18, Utp20, Utp4, Vars1, Vav3, Wdr1, Wdr12, Wdr36, Wdr43, Wdr46, Wdr5, Wdr74, Wdr75, Wdr77, Wfdc11, Wsb2,
Xpo5, Xpot, Xylt1, Yars1, Yars2, Ybx3, Yrdc, Ythdf2, Ywhaz, Zbtb2, Zbtb35, Zc3h8, Zdbf2, Zdhhc13, Zdhhc23, Zdhhc5, Zfp142, Zfp217, Zfp280c, Zfp365, Zfp711, Zmynd19, ZNF180, Zp2
